Set: amylocaine-1491
Species: Homo sapiens
Database: Harmonizome dataset CMAP Signatures of Differentially Expressed Genes for Small Molecules
Set type: small molecule perturbation
Association: gene-small molecule associations by differential expression of gene following small molecule perturbation
Measurement: gene expression by microarray

Increased expression (99):
ABCC3 ADAM22 ADAMTSL3 AP3D1 APOC1 ARK2N ATF7IP ATP2B4 BCAM CD84 CFB CHST8 CLCF1 CLGN CSGALNACT2 CTDSPL CYP3A4 DLC1 DMPK DSC2 EGF EHMT1 ENGASE FBXW10B FEZ2
GMPR GOSR2 GPR37 HLA-DPA1 ISG20 KANSL1L KAT6B KAZALD1 KCNJ14 KIR2DS1 LRP5L MAP3K20 MAST2 MBD1 MCF2L MCM3AP MDM4 MED12 MEF2C MID1 MMP16 MNMIP1 MOCS1 MTHFD2L N4BP2L2
NDRG2 NF2 NFATC1 NFKBIB NOS1 OGFR ONECUT1 OVOL2 PDPR PGR PIM2 PLA2G6 PLAC1 PLAGL1 PLIN2 PLPP3 PMCHL1 POFUT1 PPARA PSG9 PTDSS2 PTGER2 PTHLH PTPRA RAD54B
RANBP3 RGS12 RNF122 RNF170 RNF208 SCAI SCAPER SLC48A1 SLC7A11 STUM SYN3 TAS2R1 TBC1D17 TBCD THBS3 TMEM259 TNFRSF10B TPR TRIM3 XKR8 ZCCHC24 ZMYM2 ZNF324 ZNF329

Decreased expression (96):
AAAS, ABLIM3, ACSF2, ADPRM, AFAP1, ANKRD13C-DT, ARMC6, ARRB1, ASB9, ATP7B, ATP8B2, B4GALT2, C21orf91, C2orf68, CAPRIN2, CCDC69, CCNL2, CDK3, CDKL3, CLCN2, CTC1, CUEDC1, CYP26A1, DEAF1, DEF6,
DNMT3A, DYNC2H1, DYRK3, ENPEP, ETAA1, FGD1, FRAT1, GAB2, GABRB2, GFPT2, GNG4, GRTP1, HP1BP3, HSPA1L, ID3, IFT70A, INO80D, INTS14, IRF6, JADE3, KCNN4, KIFAP3, KLHL25, KRT86, LYPLA2P1,
LZTS3, MOGS, MYL5, NACA4P, NDE1, NDRG4, NOD1, NR1H2, OAS3, OLFML3, OSGIN1, P3H1, PACS1, PLEKHA6, PLEKHO2, PLIN3, PRPH, PTK6, PTPN9, RAB3IL1, RAD54L2, RBL1, RBM41, RIN2, RNASEL,
RNF31, SEC61A2, SIX1, SLC35C1, SLC38A12, SLC4A8, SNX16, SP1, SUZ12P1, SYT17, TNS2, UBQLN4, VEGFB, VIPR1, VPS9D1, WDR91, ZBTB22, ZNF205, ZNF250, ZNF747, ZSCAN9
